Gene set: BRD-K64800655_PHA-793887_HT29_24_h_3.33_um
Species: Homo sapiens
Database: Harmonizome dataset LINCS L1000 CMAP Signatures of Differentially Expressed Genes for Small Molecules
Set type: small molecule perturbation
Association: gene-small molecule associations by differential expression of gene following small molecule perturbation
Measurement: gene expression by L1000 assay

Increased expression (49):
PTPRN2 GPRC5A CD55 MLLT11 SMAD3 HSPA1A H2AC6 C1orf116 PDZK1IP1 ITGA3 FHL2 PRSS3 PRKCH RUNX3 COX7A1 DSP H2BC12 CADM1 KRT7 RPS4Y1 HSPB8 ALDH1A3 PHLDA1 SNX11 INPP1
ADIRF SOX9 1060P11.3 DPP4 KRT81 STC1 HPSE ODC1 HTATIP2 TFF1 WFS1 HSPA6 MXRA7 H2BC5 S100A7 KCNK3 CD300A PHLDA2 CEACAM6 EZR TENT5A GLS MYBL1 CDKN1A

Decreased expression (66):
- ALDH1A1 (aldehyde dehydrogenase 1 family member A1)
- ANP32E (acidic nuclear phosphoprotein 32 family member E)
- AURKB (aurora kinase B)
- CA12 (carbonic anhydrase 12)
- CBS (cystathionine beta-synthase)
- CCNA2 (cyclin A2)
- CHI3L1 (chitinase 3 like 1)
- CLC (Charcot-Leyden crystal galectin)
- CP (ceruloplasmin)
- CPA3 (carboxypeptidase A3)
- CTSG (cathepsin G)
- CXCL14 (C-X-C motif chemokine ligand 14)
- DLG1 (discs large MAGUK scaffold protein 1)
- DLGAP5 (DLG associated protein 5)
- DLK1 (delta like non-canonical Notch ligand 1)
- ELANE (elastase, neutrophil expressed)
- F13A1 (coagulation factor XIII A chain)
- GATA2 (GATA binding protein 2)
- GLUL (glutamate-ammonia ligase)
- GTPBP8 (GTP binding protein 8)
- HDAC6 (histone deacetylase 6)
- HMGB2 (high mobility group box 2)
- HMGB3 (high mobility group box 3)
- HP (haptoglobin)
- HSPA2 (heat shock protein family A (Hsp70) member 2)
- ID1 (inhibitor of DNA binding 1)
- IFITM1 (interferon induced transmembrane protein 1)
- KIF20A (kinesin family member 20A)
- KRT19 (keratin 19)
- LBR (lamin B receptor)
- LOXL1 (lysyl oxidase like 1)
- LTF (lactotransferrin)
- MAN1A1 (mannosidase alpha class 1A member 1)
- MAOA (monoamine oxidase A)
- MME (membrane metalloendopeptidase)
- MMP9 (matrix metallopeptidase 9)
- MS4A3 (membrane spanning 4-domains A3)
- MTSS1 (MTSS I-BAR domain containing 1)
- MYH10 (myosin heavy chain 10)
- NAP1L1 (nucleosome assembly protein 1 like 1)
- NDRG2 (NDRG family member 2)
- NRIP1 (nuclear receptor interacting protein 1)
- ORM1 (orosomucoid 1)
- PCLAF (PCNA clamp associated factor)
- PGD (phosphogluconate dehydrogenase)
- PHGDH (phosphoglycerate dehydrogenase)
- PLBD1 (phospholipase B domain containing 1)
- PLTP (phospholipid transfer protein)
- POLE2 (DNA polymerase epsilon 2, accessory subunit)
- PTGS2 (prostaglandin-endoperoxide synthase 2)
- RAB4A (RAB4A, member RAS oncogene family)
- RNASET2 (ribonuclease T2)
- SCD (stearoyl-CoA desaturase)
- SEPHS1 (selenophosphate synthetase 1)
- SERPINF1 (serpin family F member 1)
- SKP2 (S-phase kinase associated protein 2)
- SMC4 (structural maintenance of chromosomes 4)
- SOD2 (superoxide dismutase 2)
- STMN1 (stathmin 1)
- SYNCRIP (synaptotagmin binding cytoplasmic RNA interacting protein)
- TCF4 (transcription factor 4)
- TMT1A (thiol methyltransferase 1A)
- TYMS (thymidylate synthetase)
- UGT2B28 (UDP glucuronosyltransferase family 2 member B28)
- XIST (X inactive specific transcript)
- YWHAE (tyrosine 3-monooxygenase/tryptophan 5-monooxygenase activation protein epsilon)
